Sunitinib_SNU-1
Homo sapiens, Harmonizome dataset Tahoe Therapeutics Tahoe 100M Perturbation Atlas

Sunitinib perturbation in SNU-1 cell line (Tahoe Therapeutics)

Set type: drug perturbation
Association: gene-drug perturbation associations by differential expression of gene following drug perturbation
Measurement: gene expression by RNA-seq

Increased expression (100):
AHNAK VCL TPT1 PTMA TMSB4X PDE4D NAP1L1 CALM2 HNRNPH1 NBEA RPL13A RPL12 PYGB RPS27A PRELID2 RPL37A RPL26 HNRNPA2B1 RPS3 TNFRSF11B NAV2 RPL9 SMYD3 RSL1D1 RPLP1
RPL31 NPM1 FOXP1 RPS8 KLF3 RPL34 MICAL2 NUCKS1 TMEM65 TM4SF1 HSPA5 PDGFC MYO5C DNAJC5 GLI3 RPS24 RPLP2 TJP1 RPL18 UNC13A KLF6 RPL23 TAS2R14 RPL17-C18orf32 ARFGEF2
CAMTA1 DENND1A MYL12B RALGAPA2 ARID1B AGAP1 HNRNPU BZW1 RPS29 TTC28 ST13 BMP2K ARL4C STAT1 MLIP RBMS3 MDM2 IFI6 ALDH1A2 IFI16 DARS1 TGFBR3 SPTBN1 ACTG1 AOPEP
ANKRD12 HJURP SRP14 RPS19 RAD21 ABI1 ANLN CD47 EBNA1BP2 B3GALT1 MKI67 PARP4 HSP90AA1 SET PAN3 ANP32A EHBP1 FMN1 RPL35 NSD3 HMGB2 YEATS2 ETV6 ANKIB1 CPED1

Decreased expression (100):
GAPDH, ERO1A, NFAT5, CITED2, RBPJ, POTEF, HSP90B1, PKM, SSBP2, KMT2E, ENO2, EZR, RHOA, PABPC1, ITGB1, GOLGA4, NUP58, HDAC9, SHC1, IARS1, RNF145, SCD, TBL1XR1, NAMPT, QKI,
PFN1, P4HB, EEF2, HSPA9, CCNL1, USP3, PCBP2, ECT2, ZNF207, COG6, HMGA1, GARS1, PTPN14, PSMD14, HSPD1, PDE4B, TFG, PDIA3, GFPT1, WDR43, HMGCS1, SEC31A, FBXO11, ELOVL5, ZFAND3,
MATR3, EVI5, COPA, ZNF292, RNASE3, TXNIP, CALR, SPATS2L, MLLT10, PHLDA1, SESN2, CCND1, RTN4, WAC, CNOT6L, LOC112694756, PPP2R2A, MINDY2, N4BP2L2, TMEM41B, RPS2, ZFP36L1, MSI2, ARIH1, ATP1B3,
SETD5, NBAS, FXR1, MED13, CDC73, AKAP9, RAB6A, DSTN, SRRM2, DLG1, ADAM9, ZCCHC7, SMC3, B2M, ATOSA, TSC22D2, ASH1L, IBTK, RPL3, ERC2, BACH2, MAP1LC3B, NCOR1, CRY1, CNOT4
